FMNL1
Homo sapiens, CM4AI KOLF21J CRISPRi Gene Perturbation Atlas, Harmonizome

Up-regulated genes (234):
A3GALT2, AADAC, ACOT9, ACR, ACRBP, ACTL7B, ACY3, ADAM20, ADGRG7, AKAP13, ALAS2, ANKRD31, ANKRD33, AQP4, ARID3B, ARID5B, ART5, ASMT, ATOX1, BCO1, BMPR2, BRAF, BSX, C16orf82, C2CD4A,
C2orf78, C8G, C8orf74, CACNA2D4, CACNG2, CAD, CAND2, CARD16, CASP2, CCDC190, CCDC22, CCDC87, CCN6, CCR8, CD69, CDC34, CDH11, CDKN2B, CEACAM20, CELA2A, CEMP1, CEP170B, CFAP61, CHAT, CIMIP2B,
CIMIP3, CLCNKA, CLDN16, CLEC14A, CLEC1A, CLEC4D, COL7A1, COL8A1, COPA, CPLX3, CSNK2A3, CXorf58, CYP2B6, CYP3A43, DLEC1, DMBX1, DNAAF19, DNAH2, DNASE1L3, DRD1, DYNLT2, EBI3, EDN2, EFCAB12, EGR2,
ENPP3, ENTPD5, ERG, EVL, EXOSC8, FAIM2, FAM90A1, FAM9B, FBXO39, FCGR2A, FMO1, FNDC9, FOXD4L5, FRMD4A, FSTL1, GABRA4, GABRR1, GATA1, GCSAM, GOLGA6C, GOLGA8K, GPR12, GPR34, H2BC3, H4C15,
HADH, HCRTR2, HECTD4, HHIPL2, HNF4A, IL18R1, IL33, IRF5, IRX1, ITGB7, KCNJ15, KCNK12, KCNS1, KDM1B, KIAA1755, KLHL35, KLK2, KLRF2, KRT86, LAMA5, LCN2, LCORL, LDHAL6A, LGALS2, LIMS4,
LOC124906892, LRRC55, LRRC71, LSMEM1, LTF, LY96, MAG, MARCHF8, MCCD1, MESP1, MLN, MMP12, MORC1, MRC1, MTHFSD, MUC22, MUCL3, MYADML2, MYO1G, NECTIN4, NET1, NME8, NOXA1, NPIPA8, NUMBL,
NWD1, OC90, OCM2, OCSTAMP, ODAPH, OOSP1, OR14A2, OR2AP1, OR2L2, OR51M1, OR52A5, OR52N2, OR56A3, OR56B2, OSBP2, OVOL1, PCDHGA2, PCDHGA3, PCDHGB4, PDZD11, PIGZ, PLA2G4E, POLR3GL, PRDM6, PRH2,
PRR18, PTGS2, PTH2, PTK6, PTPRH, PTX3, PYROXD2, RAB5B, RAB8A, RBBP8NL, RHOXF2, RIBC1, RLBP1, RNASE9, SAA1, SDHAF4, SEC23A, SEC24B, SERPINB3, SET, SETD1A, SIGLEC7, SIK1, SIKE1, SLC16A10,
SLC22A10, SLC22A13, SLC22A8, SLC28A3, SLC5A2, SNW1, SOSTDC1, SOX1, SOX7, SPACA1, SPATA31H1, SPEGNB, STK31, SUSD2, TAF1A, TAS1R1, TAS2R30, TECRL, TFF2, TGM7, TMEM176A, TMEM176B, TMOD1, TNFRSF13B, TNRC6B,
TSPYL4, TWF2, UPK3A, VXN, WNT8B, XCR1, YPEL5, ZNF324B, ZNF541
